Gene set: CPC007 HT29 24H-ncgc00183255-01-10.0
Species: Homo sapiens
Database: Enrichr library LINCS L1000 Chem Pert
Set type: genes differentially expressed after treatment with a drug or compound
Resource: https://clue.io/

Up-regulated or higher (86):
ABHD6, ACSBG1, ACTB, ADAM17, AHCYL2, ALG12, ANAPC13, ANXA11, AQP5, ARHGEF6, ARID1A, ATG12, BCLAF1, C6orf120, CADM4, CASP1, CASP10, CAT, CCDC170, CCL18, CCNF, CDC42, CDX4, CENPS, CHD7,
COL4A3, COX5A, CPNE6, CREM, CTTN, CYLD, CYP2D6, CYP2R1, DCTN5, DLG3, DRAM1, DTX2, EFCAB11, EIF4ENIF1, EPAS1, ETHE1, FAM107A, FBXO11, FERMT2, FGA, FGF5, FHL1, FPR2, FRZB, GABRP,
GDI2, GNL3LP1, GPRASP3, GYG2, HLA-B, HLF, HTR3A, IDE, IFNW1, ITGB2, KCNF1, KLHL21, LAMB4, LINC00574, LPGAT1, NRG1, OGFOD1, PDHX, PIGB, PLGRKT, RASGRP2, RFC5, RPN1, SEC61A2, SH3BP5,
SLC26A1, SNTB2, SPATA6, SPR, TCERG1, TFDP1, TMT1A, VIPAS39, YME1L1, ZFTA, ZNF287

Down-regulated or lower (160):
AASS, ABCG1, ACO2, ACOX3, ACTB, ADAM5, AEBP1, ALDH18A1, ALX1, AMD1, ANKRD12, ANPEP, APMAP, ARID5B, ARMH3, ASPH, ATF4, ATP5PF, AURKA, BCAR3, BCL6, BLTP1, BMP2, BNC2, CA4,
CADM4, CALCRL, CAPG, CAPN3, CAPRIN1, CASKIN2, CCDC15, CCL5, CDC14B, CDC16, CDH9, CDK4, CDKN1A, CES3, CFB, CHEK1, CLDN11, CLEC16A, CLIP1, CLOCK, CLPP, CLTC, CMKLR1, CNOT4, COA1,
COLGALT2, COPS7B, COPS8, CTRL, CTTN, DAPK3, DDX4, DEFB1, DHRS12, DICER1, DSP, DTNA, DUSP3, DUT, EDF1, EHBP1, EHMT1, EID1, ELK4, ENPP1, EPHA3, EPS8, ERBB2, FERMT2, FLJ42627,
FMO2, FOLH1, FRK, FXYD3, GABRR2, GALNT8, GALR1, GM2A, GNAS, GOSR2, GPATCH1, GPLD1, GPR137, GPX1, GREM1, GTF2IRD1, GTF3A, HARS1, HAVCR1, HDAC6, HNRNPH2, HSP90B1, HSPH1, IGFBP1, IL1A,
IQGAP1, ITGB3, KAT6A, KCND3, KHDRBS1, KHDRBS2, KIF14, KLHL35, KRT31, L1CAM, L1TD1, LAGE3, LOC100506162, LSR, MAGI1, MELK, MLF1, MMP2, MTCL1, MYL9, NALF2, NENF, NNT, NOS3, NPAS2,
NPBWR2, NPEPL1, NPHP4, NR2F6, NUS1P3, P2RX5, PHC1, PMP22, PMPCA, PNLIPRP2, PTK2B, PTPRC, RARB, RBM15B, RBM6, RECK, REEP5, RHOV, RLBP1, RTN3, SPAG7, ST3GAL6, SYPL1, TM9SF3, TMEM109,
TMEM230, TOPBP1, TP53BP1, TSPAN3, WASF3, WNT6, YRDC, ZNF10, ZNF451, ZNF586
